Gene list: CRCGN009_HEPG2_24H:O17
Species: Homo sapiens
Database: Harmonizome dataset Carcinogenome Chemical Perturbation Carcinogenicity Signatures
Description: (1e)-2-methyl-1-({[(methylamino)carbonyl]oxy}imino)-2-(methylsulfanyl)propane 1.31 um perturbation at 24 h in HEPG2 (Carcinogenome)
Set type: small molecule perturbation
Association: gene-small molecule perturbation associations by differential expression of gene following small molecule perturbation
Measurement: gene expression by L1000 assay

Increased expression (19):
ABCC5, HLA-DMA, JADE2, GSTZ1, CHMP6, INPP4B, CCL2, DIPK1A, IKBKE, HSPA1A, ZFP36, PFKL, CLPX, CNPY3, TIAM1, RAMP1, PCNT, GLDC, HAMP

Decreased expression (25):
ADI1, LDHD, ST6GALNAC2, OXA1L, SLC7A5, TRIB3, ABL1, CNDP2, PKIG, PCNA, TLR4, ZNF586, PTPRK, CRELD2, HMGCS1, HMG20B, PCK2, ERBB2, TM9SF3, SUPV3L1, GREM1, DYSF, LSM5, SLC6A3, CASP7
